CPC006 COV644 6H-curcumin-48.0
Homo sapiens, Enrichr library LINCS L1000 Chem Pert

Set type: genes differentially expressed after treatment with a drug or compound
Resource: https://clue.io/

Up-regulated or higher (43):
AGO2, AKR1C3, ASRGL1, ATXN10, AURKA, BAX, BMP4, CD44, CDC42, CEP104, COPZ1, DICER1, ERG, HSP90B1, HSPG2, HSPH1, HUNK, HUS1, IFNGR1, IFT20, ITIH4, KCND3, KLK8, KNG1, LAMA1,
LAP3, LHFPL6, LOC220594, MELK, NEU2, NRG1, NRXN2, PHGDH, PTK2B, PTMA, RAD51C, SH3BP5, SUV39H1, TADA3, TMEM258, UTP14A, ZNF10, ZSWIM1

Down-regulated or lower (104):
KAZALD1, PGRMC1, CISD1, ALDH6A1, CFAP68, CDC14B, AMACR, FBXO11, FAM111A, CD6, CMPK1, ARL4D, CHIC2, APPBP2, AGAP2, ACO2, LHX1, RAE1, ABHD5, CAPN9, NNT, CD4, DHX9, ZNF862, FBXO5,
CD33, FOXG1, ADAR, ACVR1, CPNE3, ANKRD10, DDX3X, CD3G, ALDH3B1, DLGAP1, BHLHE40, TJP1, ALMS1, PLXND1, ADA, ATF4, PRKAR1B, GOLGB1, HBB, CNDP2, GFPT1, BCAT1, ATXN7L1, PVR, CCDC30,
ATP8A1, ARHGAP33, GTF2E2, HESX1, APOC4, AMDHD2, FUBP1, PSMD2, STAT3, DNAAF2, RECK, BLNK, CUL4B, ARSD, LIPA, APBB2, CCL11, LPAR2, RAI14, CREBBP, MAPKAPK2, FBRS, TWF2, HSD17B12, EGFR,
CLN5, HNRNPH2, COX5A, BLOC1S1, B4GALT1, PTPRF, C2CD2, DUT, METRN, AURKA, AICDA, HDLBP, GRM1, PWP1, GM2A, PLEKHH3, LDLR, DIAPH2-AS1, SPAG7, EN2, DEFB1, ACAT1, CRISP1, BTF3, CD63,
ACHE, ARHGAP25, BUB1, AK2
